Organism: Homo sapiens
Source: Enrichr library LINCS L1000 Chem Pert
Set type: genes differentially expressed after treatment with a drug or compound
Resource: https://clue.io/

Up-regulated or higher (183):
PAFAH1B1, FXYD3, KAT8, GLE1, B4GALNT1, CERS4, CDC14B, DYRK1B, ITPR2, GMEB2, CDC27, RAD50, DNAAF2, ATG9A, ASAP3, ART3, ANKHD1, GAR1, ARPC2, LSM14A, PGM5, ARG2, HNF4G, NPC1, DNAJA3,
FZD8, DKFZP434A062, TRAM2, OSGIN1, CDADC1, CSTF2T, STXBP1, DSN1, HOXA10, HDAC6, CYP20A1, ITGB4, APLNR, CDC6, ITGA6, VAPB, AIP, CGGBP1, HACD3, CENPF, ATAD3A, FUT6, EI24, CCND2, CREB3L1,
TNFRSF25, HFE, NFIB, RAB3GAP2, ABCG4, SLC35A1, NPM1, NPRL3, KLHDC8A, TRIB3, DHX15, AMDHD2, SYK, DR1, APOC1, GALNS, GUF1, UTP14A, EEF1D, FRY, PWP1, EIF4EBP1, ZNF280D, ATP2B2, MFF,
HS2ST1, OXSR1, UBE2C, DDX28, AOX1, ELAVL2, GATA4, HSF1, SMC1A, PCK2, CCDC177, FGF6, HTATSF1, CHRM3, DDAH2, DUS2, ATPAF2, CHI3L1, ARHGAP26, PAF1, ACKR4, CAT, NR0B1, AURKA, KCNK1,
TAF1A, CYLD, GP9, AP2S1, CD58, FAM174C, UBQLN2, ABCA5, ITGA5, HLA-C, DDX54, DCTN5, GLRA3, ARL4A, KLHL21, TCF3, PAK1, GGTLC1, ZNF813, FBXO9, TAF7, CYP4A11, CYP26B1, ATP2B3, ITGB5,
CDK13, GART, P4HTM, ENC1, ANKRD17, COMMD10, ARHGAP35, CUX2, IL16, DDB2, HAB1, RASA1, DDIT4, KRT34, NR0B2, KLHL35, MBNL1, CA4, CUX1, RBMS1, EGF, GNL3L, NR1H2, KRT16, ACSM1,
TIMP2, CNTNAP2, GRAP, NTRK2, MLNR, DNASE1L2, GJA9, DGCR6L, BAX, CXCL1, GAPVD1, HYOU1, CCL25, FOXE1, CD200, CASP6, APOE, CD59, EHD2, ADO, CHAF1A, GINS3, GABRA4, TBC1D31, KRT84,
DHX16, HDAC2, WASHC3, OPCML, LCN2, ATP2B1, GGT1, GGNBP2

Down-regulated or lower (251):
ACAA1, ACKR1, ADAT1, ADCY1, ADO, AICDA, AJAP1, AKAP10, AKAP13, AKT1, ALAS1, ALDH8A1, ALOX5, ALPL, AMOT, ANAPC5, ANGEL2, ANK2, ANKMY1, ANPEP, ANXA11, AOPEP, AP3D1, APOL3, APOL5,
ARHGAP33, ARHGEF16, ASB8, ATP2A3, ATP8A1, BACE2, BATF, BBLN, BCLAF1, BIRC2, BLCAP, BLOC1S1, BNIP1, BRINP3, BUB1, C1orf159, C1orf56, C1QBP, CACNA1I, CACYBP, CALM1, CALR, CAPNS1, CAPRIN1, CASQ2,
CBFA2T2, CCZ1, CD36, CD52, CD63, CD86, CDC14A, CDC14B, CDH4, CDK19, CDKL3, CDKN2D, CENPC, CEP135, CES2, CFAP410, CHMP1B, CHRDL1, CHRNG, CHST5, CIZ1, CLEC7A, CLN3, CLTA, CLTCL1,
COCH, COL16A1, COL19A1, COPS2, CORO2B, CORT, COTL1, COX7C, CPA2, CPD, CPNE6, CRB1, CRYBB1, CSF1, CSH1, CTDP1, CUEDC1, CYB5R2, CYBB, CYLC1, CYP1A1, DAPK1, DBP, DBR1, DCK,
DCUN1D4, DECR2, DFFB, DHX9, DICER1, DIO3, DLGAP1, DLGAP4, DNAJB1, DNAJC6, DNMT3L, DNPH1, DPT, DRAP1, DRP2, DSP, DYRK1B, EDN2, EFNB1, EGFR, EID1, EIF3M, EIF4G3, EIF5A, ELK4,
EML3, EPAS1, EPS8L2, ERAL1, ERVMER34-1, EZR, FAM20B, FAM222B, FAM50A, FASTKD1, FDFT1, FIS1, FOXM1, GABPB1, GGA1, GID8, GJD2, GNAI3, GNB5, GPR85, GPRASP1, GPRASP3, GRID2, GRN, GSDME,
GTF2A2, GTF2I, GYPA, H2BC8, H4C4, HAX1, HBB, HBS1L, HDLBP, HEPH, HESX1, HFE, HLF, HLTF, HSD17B12, HSPA1L, HTR5A, HUS1, IDH3B, IDH3G, IDUA, IGF2R, IGFALS, IGFBP1, IGHM,
IKBKB, IKBKE, IL17RC, IL27RA, ILRUN, INF2, ING1, KIT, KNG1, KNL1, KNOP1, KPLCE, LAMB4, LINC01565, MACF1, MAPKAPK2, MAPKAPK5-AS1, MYO10, NAV2, NAXD, NFATC4, NMRK1, NOS2, NOTCH1, NOX1,
NTRK2, NUP133, NUS1P3, OSER1, PDLIM1, POP4, PPP1R14B, PRR34, PSMB8, PTGDR, PTPRC, PXN, RADX, RBM15B, RECK, RFX5, RITA1, RNMT, RRP8, SBSPON, SLC35F2, SLC35F6, SLC5A6, SNCA, SNX6,
SPDL1, SPINK2, SPP1, STIMATE, STK10, SUB1, SUGCT, TANC2, TCAF1, TENT4A, THAP11, TOP2A, TP53BP1, TRIM2, VCAN, WIPF1, XK, YWHAH-AS1, ZDHHC6, ZNF148, ZNF638, ZNF783, ZNF79, ZNHIT2, ZNHIT6,
ZSCAN12

Gene set: CPC001 HA1E 24H-homoharringtonine-10.0
